# Tnbc Ovca Azacitidine Talazoparib GSE151317 3

Organism: Homo sapiens
Source: Enrichr library RNAseq Automatic GEO Signatures Human
Set type: genes differentially expressed between conditions of a GEO RNA-seq study

Up-regulated or higher (250):
AARS2, ABCD1, ABHD4, ABL2, AHNAK2, AKR1B10, ALDH1L2, AMIGO2, AMOTL2, ANKRD1, ANXA8, ANXA8L1, APBB1, ARHGEF2, ATCAY, ATXN2L, ATXN7L2, BCAN, BCL6, BCOR, BMPR1B, BRPF3, CA2, CABYR, CAPRIN2,
CARD6, CD55, CD68, CDC42EP2, CDH13, CFAP45, CFP, CKB, CLEC2B, CLIC3, COL7A1, COQ8A, CPA4, CPAP, CPEB4, CPT1C, CTAGE1, CYP1A1, CYP1B1, CYP2S1, DAB2, DDX6, DNAH6, DNAJB2, DNAJC22,
DOCK2, DPH1, ECSCR, EEF1A2, EEF2, EGF, ESAM, F2RL2, FAM171B, FERMT3, FGFR3, FRMD8, FTH1, FTL, GADD45B, GATA2, GFPT2, GGT1, GLA, GNL2, GPR158, GPR176, GREB1L, GZF1, H2AC19,
H2BC4, H4C8, H4C9, HCN2, HDAC5, HES1, HNRNPA1P33, ICAM1, ID1, ID2, ID3, IER5L, IFI30, IFI44, IFIT2, IFIT3, IL11, IL24, IL7R, INHBA, IRF7, IRS2, ISG15, ISG20, ITGB3,
KCNE4, KCNN4, KLF4, KLHL21, KRT18, KRT7, KYNU, LAPTM5, LAT2, LIMD2, LPXN, LTBP3, MAGEB2, MAP3K14, MARCKSL1, MDK, MEPCE, MFAP2, MFSD12, MISP, MT-ATP6, MT-CO1, MT-CO3, MT-ND1, MT-ND2,
MT-ND3, MT-ND4, MT-ND6, MTATP6P1, MTND1P23, MTND2P28, MTRNR2L1, MTRNR2L12, MTRNR2L6, MTRNR2L8, MX1, NABP1, NCDN, NDRG4, NECAB3, NFKB2, NFKBIZ, NFX1, NOC3L, NOCT, NOL6, NQO1, NUAK1, OAS2, OASL,
OGA, OSGIN1, PABPC4L, PANX2, PARP12, PCDH1, PDGFRB, PDLIM4, PHGDH, PHLDB1, PLB1, PMEPA1, PNPLA2, POLR2A, PRMT2IP, PROSER2, PTGR1, PTPRR, RARA, RELA, RFESD, RIMBP3C, ROBO4, RP11-407N17.3, RPL12,
RRP12, RUSC2, SAA1, SACK1H, SAMD9, SAMD9L, SCARF1, SEC16A, SELENOM, SERPINE1, SH3BP1, SH3BP4, SKIL, SLC1A3, SLC1A5, SLC29A3, SLC37A2, SLC3A2, SLC48A1, SLC6A8, SLC7A5, SLFN5, SMAD6, SMAD7, SMARCD3,
SMG5, SPARC, SPHK1, SPRY4, SQSTM1, SRGN, SRXN1, SSX1, SUN3, SYNPO, SYNPO2L, TBC1D4, TCIRG1, TMEM107, TP53I3, TPM1, TRAF1, TREML2, TRIB1, TRIM21, TRIM54, TRIM55, TRMT61A, TTC5, TUBA4A,
TUBB3, UBR4, USP11, VGLL3, YBX3, ZC3HAV1, ZNF142, ZNF175, ZNF221, ZNF283, ZNF385A, ZNF441, ZNF442, ZNF45, ZNF462, ZNF526, ZNF697, ZNF699, ZNF701, ZNF788P, ZNF841, ZNF844, ZNFX1, ZNRD2, ZYX

Down-regulated or lower (250):
DOP1B, ARHGAP26, PRKCA, SUCLG2, RPTOR, FADS2, CYP51A1, ANXA3, KCNQ5, EVI5, SLC37A4, DENND5B, MAN2A2, RDH11, SREBF1, LRP5, SSH2, NEK6, STC1, THSD4, DIP2C, ELOVL6, FBN1, AIG1, UGGT1,
STAG1, RBMS3, HSPG2, MTHFD1L, ARHGEF10, NSD1, AGAP1, KLHL29, GPC6, SEMA5A, ENPP1, SMYD3, IDH1, SHANK2, BNIP3, NUDT3, CAMK1D, MYH10, DSG2, C1orf21, CUX1, ATP9A, LSS, PDIA4, PXDN,
FASN, CASK, ADAM10, NOMO1, PPA2, ATP6AP2, CDH4, DAG1, SEMA3C, FSTL1, GANAB, EXT2, ERAP1, CRIM1, TGFBR3, NT5C2, FAM168A, BAHCC1, SH3RF3, MSMO1, PGK1, RABGAP1L, ENDOD1, NLGN1, MMP8,
MYOF, FCHSD2, FOXN3, NEGR1, CIT, GPD1L, HK2, GGH, PTN, ATRN, ALCAM, NACC2, HTRA1, PDXK, SIPA1L3, DNAH2, SQLE, FBXO9, STARD4, ITGA6, TMX3, MAPKAP1, SLC23A2, GSE1, CERK,
GOLM2, ATP2B4, SDK1, PSD3, ABCC4, SCD, MATN2, KLHL4, FN1, NUCB2, TRAPPC9, NAV2, DDOST, CLIC5, CYFIP1, ADORA2A, GET1, PNPLA6, LRRC37A4P, AK4, MBP, SBF2, RSU1, TBC1D5, B4GALT6,
QSOX1, UTRN, DDX3X, CDON, ADK, NRP2, KIF13A, TWSG1, EDIL3, ITGB1, RNF130, SNTB2, ACACA, DDIT4, ATP11C, PPP2R5C, CDK15, MAGT1, TXNDC5, IGFBP7, SHC3, DIAPH2, SLCO4C1, ARHGAP18, GINS1,
GMDS, ATP8B1, COL8A1, ZNF395, INTS1, PCYOX1, FTO, GTF2IP4, HDAC4, GBE1, NFIA, COL18A1, SCMH1, TBCD, CSF1, PCSK9, DIAPH3, TGOLN2, FBLN7, MAP2, FDFT1, MCCC1, SMARCA1, PROS1, NNT,
IARS2, NUP210, DPYD, COL5A1, TTC13, AGPAT3, CHST15, PRKDC, NCAM2, ITGB1P1, LPP, CPD, BMPR2, INSIG1, CDC42BPA, PIGK, ANOS1, NCAPG2, APP, COL12A1, TMEM170B, AP2B1, FUT8, DHCR24, TNC,
HSP90B1, LAMA5, CDC50A, BACE2, FBXL17, SLC25A23, RHOJ, HMGCS1, SIPA1L1, NPAS2, GRIK4, LIPA, TSPAN9, SORT1, AGRN, FDPS, FADS3, ESYT2, SORCS2, SERPINA1, ASPH, VAMP4, PAM, ANK2, GAA,
LEPR, GAS6, RPN2, ERLIN2, LPIN1, APBB2, DHCR7, MTR, ITGAV, SPINT2, HFE, KDM4B, PTPRF, PSAP, TANC2, ATP11A, TFPI, MYO6, SH3BGRL, AOX1, ADAM9, PTPRG, PRSS23, DLG1, CAMK2D

Study: GSE151317
